Set: LJP006 PC3 24H-HG-6-64-01-1.11
Species: Homo sapiens
Database: Enrichr library LINCS L1000 Chem Pert
Set type: genes differentially expressed after treatment with a drug or compound
Resource: https://clue.io/

Up-regulated or higher (91):
- AARS1 (alanyl-tRNA synthetase 1)
- ADGRG6 (adhesion G protein-coupled receptor G6)
- AGR2 (anterior gradient 2, protein disulphide isomerase family member)
- ALDH1A1 (aldehyde dehydrogenase 1 family member A1)
- ALDOB (aldolase, fructose-bisphosphate B)
- ANXA1 (annexin A1)
- APOD (apolipoprotein D)
- ARHGAP29 (Rho GTPase activating protein 29)
- ARNT2 (aryl hydrocarbon receptor nuclear translocator 2)
- ASAH1 (N-acylsphingosine amidohydrolase 1)
- ASNS (asparagine synthetase (glutamine-hydrolyzing))
- ASS1 (argininosuccinate synthase 1)
- ATF4 (activating transcription factor 4)
- BEX3 (brain expressed X-linked 3)
- BEX4 (brain expressed X-linked 4)
- C1orf54 (chromosome 1 open reading frame 54)
- C5 (complement C5)
- CAMK2N1 (calcium/calmodulin dependent protein kinase II inhibitor 1)
- CARS1 (cysteinyl-tRNA synthetase 1)
- CBS (cystathionine beta-synthase)
- CCPG1 (cell cycle progression 1)
- CEBPB (CCAAT enhancer binding protein beta)
- CEBPG (CCAAT enhancer binding protein gamma)
- CEMIP (cell migration inducing hyaluronidase 1)
- CFB (complement factor B)
- CFD (complement factor D)
- CHAC1 (ChaC glutathione specific gamma-glutamylcyclotransferase 1)
- COMT (catechol-O-methyltransferase)
- CRABP1 (cellular retinoic acid binding protein 1)
- CST1 (cystatin SN)
- CTH (cystathionine gamma-lyase)
- CXCL12 (C-X-C motif chemokine ligand 12)
- CYBRD1 (cytochrome b reductase 1)
- DDAH1 (dimethylarginine dimethylaminohydrolase 1)
- DDIT3 (DNA damage inducible transcript 3)
- DDIT4 (DNA damage inducible transcript 4)
- DKK1 (dickkopf Wnt signaling pathway inhibitor 1)
- ECHDC2 (enoyl-CoA hydratase domain containing 2)
- EIF4EBP1 (eukaryotic translation initiation factor 4E binding protein 1)
- GADD45B (growth arrest and DNA damage inducible beta)
- GARS1 (glycyl-tRNA synthetase 1)
- GDF15 (growth differentiation factor 15)
- GSDME (gasdermin E)
- HACD1 (3-hydroxyacyl-CoA dehydratase 1)
- HERPUD1 (homocysteine inducible ER protein with ubiquitin like domain 1)
- IRS2 (insulin receptor substrate 2)
- ITM2A (integral membrane protein 2A)
- KRCC1 (lysine rich coiled-coil 1)
- KRT81 (keratin 81)
- KYAT3 (kynurenine aminotransferase 3)
- MTHFD2 (methylenetetrahydrofolate dehydrogenase (NADP+ dependent) 2, methenyltetrahydrofolate cyclohydrolase)
- MTMR11 (myotubularin related protein 11)
- NET1 (neuroepithelial cell transforming 1)
- NIBAN1 (niban apoptosis regulator 1)
- NR4A2 (nuclear receptor subfamily 4 group A member 2)
- NTS (neurotensin)
- NUPR1 (nuclear protein 1, transcriptional regulator)
- OSBPL1A (oxysterol binding protein like 1A)
- PCK2 (phosphoenolpyruvate carboxykinase 2, mitochondrial)
- PDGFA (platelet derived growth factor subunit A)
- PHGDH (phosphoglycerate dehydrogenase)
- PMAIP1 (phorbol-12-myristate-13-acetate-induced protein 1)
- PRNP (prion protein (Kanno blood group))
- PRSS2 (serine protease 2)
- PSAT1 (phosphoserine aminotransferase 1)
- PSPH (phosphoserine phosphatase)
- RBKS (ribokinase)
- SARS1 (seryl-tRNA synthetase 1)
- SGCE (sarcoglycan epsilon)
- SGK1 (serum/glucocorticoid regulated kinase 1)
- SHMT2 (serine hydroxymethyltransferase 2)
- SLC1A4 (solute carrier family 1 member 4)
- SLC25A6 (solute carrier family 25 member 6)
- SLC38A2 (solute carrier family 38 member 2)
- SLC3A2 (solute carrier family 3 member 2)
- SLC7A1 (solute carrier family 7 member 1)
- SLC7A11 (solute carrier family 7 member 11)
- SLC7A5 (solute carrier family 7 member 5)
- SNHG32 (small nucleolar RNA host gene 32)
- SPINT2 (serine peptidase inhibitor, Kunitz type 2)
- ST6GALNAC2 (ST6 N-acetylgalactosaminide alpha-2,6-sialyltransferase 2)
- TARS1 (threonyl-tRNA synthetase 1)
- TCEA1 (transcription elongation factor A1)
- TCN1 (transcobalamin 1)
- TGFBR2 (transforming growth factor beta receptor 2)
- TGIF1 (TGFB induced factor homeobox 1)
- TRIB3 (tribbles pseudokinase 3)
- TSC22D3 (TSC22 domain family member 3)
- WARS1 (tryptophanyl-tRNA synthetase 1)
- XPOT (exportin for tRNA)
- YARS1 (tyrosyl-tRNA synthetase 1)

Down-regulated or lower (41):
- ABCC5 (ATP binding cassette subfamily C member 5)
- ADGRA3 (adhesion G protein-coupled receptor A3)
- ALDOC (aldolase, fructose-bisphosphate C)
- BAZ1A (bromodomain adjacent to zinc finger domain 1A)
- BMP2 (bone morphogenetic protein 2)
- BNIP3 (BCL2 interacting protein 3)
- C1QTNF3 (C1q and TNF related 3)
- CA12 (carbonic anhydrase 12)
- CXCL5 (C-X-C motif chemokine ligand 5)
- CXCL8 (C-X-C motif chemokine ligand 8)
- CYP1B1 (cytochrome P450 family 1 subfamily B member 1)
- DIO2 (iodothyronine deiodinase 2)
- GAL (galanin and GMAP prepropeptide)
- GLIPR1 (GLI pathogenesis related 1)
- HOPX (HOP homeobox)
- IGFBP3 (insulin like growth factor binding protein 3)
- IL13RA2 (interleukin 13 receptor subunit alpha 2)
- IL1B (interleukin 1 beta)
- IL1R2 (interleukin 1 receptor type 2)
- INPP5A (inositol polyphosphate-5-phosphatase A)
- ITPR1 (inositol 1,4,5-trisphosphate receptor type 1)
- LRRC17 (leucine rich repeat containing 17)
- NAA15 (N-alpha-acetyltransferase 15, NatA auxiliary subunit)
- NRIP1 (nuclear receptor interacting protein 1)
- P4HA2 (prolyl 4-hydroxylase subunit alpha 2)
- PARP2 (poly(ADP-ribose) polymerase 2)
- PDLIM3 (PDZ and LIM domain 3)
- PFKFB3 (6-phosphofructo-2-kinase/fructose-2,6-biphosphatase 3)
- PI3 (peptidase inhibitor 3)
- PLN (phospholamban)
- PTGS2 (prostaglandin-endoperoxide synthase 2)
- RAB15 (RAB15, member RAS oncogene family)
- RAB31 (RAB31, member RAS oncogene family)
- RETREG1 (reticulophagy regulator 1)
- SFN (stratifin)
- SNAP25 (synaptosome associated protein 25)
- SORL1 (sortilin related receptor 1)
- SPON1 (spondin 1)
- SPRR1A (small proline rich protein 1A)
- SPRR1B (small proline rich protein 1B)
- STK10 (serine/threonine kinase 10)
